# CPC013 VCAP 24H-s1352-10.0

Organism: Homo sapiens
Source: Enrichr library LINCS L1000 Chem Pert
Set type: genes differentially expressed after treatment with a drug or compound
Resource: https://clue.io/

Up-regulated or higher (42):
DEFB1 APOE BTK FANCI ATN1 BCL2L10 HESX1 ATXN7L1 ART3 AP3S2 KYAT3 AURKA CASKIN2 GYS1 FN1 CA5BP1 ASB4 BLOC1S1 ADRA1A GPATCH8 CXCR1 DNAH3 BABAM2 CASP6 ADGRB3
CDK5RAP3 GABRA4 IKBKB ATG12 CXCR4 GREM2 CEP97 HEMK1 PLS1 SCP2 PRY ARHGEF7 CDKN2A EIF4E2 BCAT1 ADAMTS2 EGOT

Down-regulated or lower (58):
EZH2 IBTK IL17RC PRUNE1 CALU TCFL5 OGDH KCNA6 HSPG2 ZNF395 FRMPD4 BNIP3 TAF4 NPHS1 COL16A1 LPCAT4 ITIH4 PTPN2 WFDC8 NPAS2 ACLY NOX4 CASP1 CDC14B SYTL2
AVEN PKLR CCT8 PPFIBP2 COQ6 PTPN21 CDK16 ITGB5 ADIPOR2 APMAP TRPM3 NUP88 DNM1L PPP4C ATF1 TM6SF1 PPIA NTRK2 KDM4A TBC1D1 ARHGEF18 TEAD3 TAX1BP1 MCUR1 TBX10
AASS MYO10 IMPDH1 TGFBR2 RAB3GAP2 PUF60 ICA1 TAF6
